Damaging Error-Prone Double-Strand Break GSE84610 1
Mus musculus, Enrichr library RNAseq Automatic GEO Signatures Mouse

Study: GSE84610
Set type: genes differentially expressed between conditions of a GEO RNA-seq study

Up-regulated or higher (250):
Slco4c1, Rab3gap2, Serac1, Vps41, Slc16a11, Srpx, Tdg-ps2, Dctn3, Cep15, Atp6v0a1, Ubb-ps, Nod1, Rpl35a-ps6, Unc45a, Gm8797, Me1, Ahcyl, Helz2, Ppp4r3b, Mocs1, Ddr1, Slc35a3, Tedc1, Gm10243, Creg2,
Mbnl2, Ift81, Gm18782, Ezr, Cdc42bpb, Serpina3n, Cnksr1, Patj, Tiam2, Ipo8, Ctnna1, Ston2, Socs4, Yeats2, Cdk19, Piezo2, Clasp1, Glce, Cd84, Sgk3, Celf4, Kat2b, Garem1, Atp6v1a, Pla2g4f,
Kif13b, Trappc12, Rps2-ps10, Enpp4, Adgra3, Gm3336, Nhsl3, Aldh1l1, Asph, Uhrf1, Pcm1, Zfp185, Zfp267, Ttbk2, Plxnb2, Dennd5b, Mast2, Hp1bp3, Asrgl1, Tmem121, Ids, Dynlt1f, Gm4322, Tgfbr1, Tec,
Nipsnap1, Iqgap1, Txnl4a, Serpinb1a, Arid3c, Ugp2, Cdc27, Endov, Cdkl2, Rnf38, Mre11a, Gm12892, H2-Q1, Ppp1r3b, Atp10b, Pkn1, Eea1, Nin, Shroom1, Fbxw11, Pdgfrl, Heatr5b, Gtpbp2, Phf20, Nrap,
Kcnh1, Invs, Elk4, Rab15, H2-T7, Ppp2r5b, Gm4366, Tanc2, Crip1, Grin2b, Snhg11, Osbpl5, Glg1, Gm14584, Smim8, Capn5, Cd55, Exoc2, AI429214, Lpin2, Stx7, Muc20, Nfatc2, Cbarp, Golm1,
Brox, Tfdp2, Sft2d1rt, Wdfy2, Sos2, Card6, Trp53inp2, Hba-a1, Pde2a, Alas2, Retreg1, Papss1, Sectm1a, Acp5, Ncoa6, Ace, Slfn5, Mapk9, Gm10039, Serpinb8, Hycc2, Tagap1, Lpcat2, BC049715, Hsd3b9,
Nf1, Klf3, 4930465K10Rik, Dnah7c, Dock5, Rpl35a-ps3, Atp9a, Ephx4, Lpgat1, Fancg, Srpk2, Lrrc4, Fntb, Slc16a13, Usp32, Myh14, Plcg2, G430049J08Rik, Abhd2, C130074G19Rik, Clec16a, Unc13b, Rab2b, Arrdc3, Nod2,
Lct, Gcc2, 4930523C07Rik, Ralgapa2, Mknk2, Gm3375, Zdhhc14, Map1b, Ptprt, Nhlrc2, Rc3h1, Prkx, Slc16a2, Trpm4, Parp4, Dtna, Slc9a1, Rpl35a-ps4, Polr3b, Ptpn9, Parp14, Lpar4, Nudcd3, Rps12, Arg1,
Lrat, Gss, Rhoj, Daam1, Tmem45b, Ctsc, Sesn3, Gpatch11, Frmd4b, Atg2a, Atxn3, Ppfibp1, Fancl, Gm6728, Ints10, Gm6568, Gm6206, Diaph1, Ppwd1, Heph, Gm13237, Sh3d19, Sytl5, D630045J12Rik, Maged2,
Tep1, Gabarapl2, Rsph3a, Lyst, Ptprn2, Usp28, Kcnma1, Arl10, Slc9a7, Cnot6l, H2-T13, Tdg-ps, Arg2, Pcnx1, Ocrl, Eml1, Tbc1d9, Tnfrsf23, Rnf213, Apod, Trak1, RP23-179K7.3, Rpl35a-ps2, Adar, Pdia6

Down-regulated or lower (250):
2210409E12Rik, Acaa1a, Acrv1, Actb, Adh1, Adprm, Agtr1a, Ajuba, Akr1cl, Akt3, Aldh18a1, Aldh7a1, Alg5, Amy1, Ang, Anp32a, Anxa4, Apof, Arl2bp, Bhlha15, Bin1, Btbd9, Camk2b, Cars1, Cav2,
Ccl27a, Cda, Cdk14, Cnpy2, Commd1, Cop1, Copz2, Coro2b, Csrp2, Deaf1, Defb1, Dglucy, Dipk2a, Dnah11, Dynlt1b, Eaf2, Eef1akmt3, Eef1b2, Eef1g, Eif2s2, Eif3k, Esyt3, F2rl1, Fam177a, Fam177a2,
Fgl1, Fhl2, Fkbp3, Fkbp4, Foxp2, Gfer, Glo1, Gltp, Gm10275, Gm15500, Gm15772, Gm16199, Gm28040, Gm4332, Gm6311, Gm6548, Gm7536, Gm9794, Gm9843, H2-T22, H2-T23, H2aj, Haus4, Hax1, Hs3st3a1,
Hsd17b10, Ica1, Ift22, Isoc2b, Khsrp, Kiss1, Krt14, Krt15, Lancl3, Lrrc78, Lsm4, Lyar, Macrod1, Me3, Med29, Mospd3, Mphosph10, Mrps21, mt-Atp8, mt-Co2, mt-Nd6, Mthfd2, Myl12b, Naca, Nap1l1,
Ndufa6, Ndufa7, Ndufb9, Ndufc2, Nmnat3, Npm3, Nudt8, Nup210, Odc1, Or6s1, Pabpc4, Pex11g, Pex39, Phf10, Plekho1, Pnliprp1, Polm, Ppie, Ppp1r3e, Prdx6, Psat1, Psmb5, Ptp4a3, Pxylp1, Pycr1,
Pycr2, Rab3d, Rbfa, Rbis, Rchy1, Rdh11, Ren1, Rnase1, RP23-108H19.3, Rpl10-ps3, Rpl10a, Rpl13, Rpl14, Rpl15-ps3, Rpl17, Rpl18, Rpl18a, Rpl19, Rpl21, Rpl22, Rpl23, Rpl23a, Rpl24, Rpl27-ps3, Rpl27a,
Rpl28, Rpl28-ps1, Rpl29, Rpl31, Rpl31-ps8, Rpl32, Rpl34, Rpl35, Rpl35a, Rpl36a, Rpl37, Rpl37a, Rpl38, Rpl4, Rpl41, Rpl5, Rpl6, Rpl7, Rpl7a, Rpl8, Rpl9, Rplp2, Rps10, Rps11, Rps12-ps3,
Rps13, Rps14, Rps15, Rps15a, Rps16, Rps16-ps2, Rps17, Rps18, Rps19, Rps2, Rps2-ps6, Rps21, Rps23, Rps23-ps1, Rps24, Rps25, Rps26, Rps27, Rps27a, Rps28, Rps29, Rps3, Rps3a1, Rps4x, Rps5,
Rps6, Rps7, Rps8, Rps9, Rragd, Rsph3b, Scpep1, Sdc4, Sdf2, Sec61b, Slc1a5, Slc3a2, Slc6a2, Snai2, Snapc1, Snapc5, Sorl1, Spag7, Spr, Srp54a, Srp54b, Sumo3, Sv2c, Syne4, Tc2n,
Tcf4, Tdg, Tex30, Thg1l, Tmed3, Tmem181a, Tmem219, Tmem242, Tomm40l, Tor2a, Tpd52l1, Tpt1, Tpt1-ps3, Ttc7b, Uba52rt, Ubb, Uba52, Upb1, Usf1, Vamp8, Wdfy1, Yipf4, Ykt6, Zbtb40, Zfas1
